Organism: Homo sapiens
Source: Harmonizome dataset LINCS L1000 CMAP CRISPR Knockout Consensus Signatures
Set type: gene perturbation
Association: gene-gene associations by differential expression of gene A following perturbation of gene B
Measurement: gene expression by L1000 assay

Increased expression (249):
HSPA1A RGCC F3 KRT15 TSPAN7 TM4SF1 MAGEA3 XIC MEF2C EIF5 CAV2 KYNU CD200 EMP1 EGR2 CANX IARS2 SPRR3 GBP2 HHEX APOH AHSG FGB SERPINA3 CLEC2B
EGR1 UBR5 FGG PCNA CSRP3 PFKFB3 CAV1 CHST15 ID3 CYFIP1 PRDX1 FGA F2R PRSS21 APOA2 RGS10 ELF1 ADM NRCAM DMD NBPF10 CAPRIN1 ANO1 ORM1 MED6
MAGEA12 ALDH1A1 PDE8B VNN1 MAN1A1 ZNF665 PRAME HSPA6 NELL1 XPO7 DDX3X GIMAP4 AFP CHP1 TSPAN5 APOB PLCB1 LEF1 CD14 TAL1 CTSS NFKBIE PODXL NT5E COL15A1
ZBTB35 CPD MYOF DUSP1 SRSF1 ITIH2 NCOA3 SS18 MED1 HACD3 HNRNPH1 BCL2A1 ALB EXOC5 MBD2 RPS6KA3 MCL1 MYO1B KRT13 SNTB1 MRTFB TBC1D1 TYMS GASK1B IGSF3
ABCG2 CD93 IL1RAP RAB3GAP2 LY6D OSMR SLC2A3 APOBEC3A RIOK3 SWAP70 IL27RA PCLAF USP6NL UBXN7 SCARB2 AGPS TGFA TRIP12 APBB2 CSGALNACT1 FLT1 PLS3 ATP6V1C1 SYNM ABLIM1
TPD52L1 AZIN1 AIM2 EIF2S3 CXCL5 RASGRP3 LIMS1 SMC1A SOBP SAMD4A MEF2A ARL4A PHLDA1 NOTCH2 PAM CALCRL ATAD2 IPO7 FHOD3 CHSY1 ZEB1 ZNF654 ACOT9 CXCL8 RIPK2
FOSB KDM5B GNA13 HIPK3 GOLGA8A HSPG2 RAB11FIP1 KIF14 NCAM1 VWF MTUS1 HMGCS2 UNC45A SERPINB3 SERPINB4 PDE4B ME2 GLUL C5AR1 FABP7 KRT23 UIMC1 ITM2A EMC2 VSIG4
CCL14 IRS1 GUCY2C CRK MYO5A PRNP HEY1 SLC11A1 ZWINT CDC50A EFNA1 BAG3 GCLM EMCN TBXA2R YWHAZ PMAIP1 IGFBP1 SYT17 RAD23B AP1S2 CX3CL1 RAB1A AREG UGT2B28
EIF4G1 PTBP3 IER5 ADGRF5 AEBP1 CPOX CHMP4A PHF21A RAP1A POSTN VCAN ATP6V0A4 GABRP P4HA2 EREG CRP PFKP WDR26 CHI3L2 ZNF589 SEC14L1 APOLD1 SYNCRIP ABCC1 KMO
CDC42SE1 RAN KPNA4 SCD5 RASSF2 RHCG RREB1 INHBB AKR1B10 SORL1 RDX ARHGEF3 PNN MECOM FNDC3B CD163 CFI IL6ST YIPF5 F5 HAL ATF6 SPRR1B PELI1

Decreased expression (249):
CXCL14, RPS4Y1, CFB, IFITM1, JCHAIN, HMGCS1, ASS1, CD320, LGALS1, TRIB2, GPX1, PCK2, RNF167, FKBP11, CXCL13, AKR7A3, IFITM3, FIS1, FXYD3, RNASE1, TSPAN8, AKR7A2, OLFM4, SDC1, REG3A,
PRDX2, ADIRF, NKG7, CD8A, ADI1, CASP1, KAZN, S100P, PYCARD, NDUFB7, TARP, VCAM1, CLU, PRUNE2, NBL1, AOC1, SLC39A8, NXN, PTPRD, MLPH, HSPA2, CPVL, CLCA1, SLC44A4, REG1B,
ZBTB20, DMBT1, GZMA, TST, QDPR, IL7R, CTSW, REG1A, SLC25A11, ACP5, ACE2, OSBPL8, LPAR1, IFI6, ABCA2, TIMM17B, SRC, TBX3, IFITM2, PRKCZ, CLDN3, CST7, GAS1, COPS7A, MYCL,
GSTT1, PLGRKT, KRT20, MUC2, KLRB1, DEGS1, TPSAB1, BASP1, NNMT, SLC26A3, RPL36, SEPTIN10, ADAMTS1, STK10, IFI27, CUTA, TTC38, CXCL12, CCL5, KCNE4, PSMB9, EIF1AY, OTULINL, SPINK4, GALNT1,
LSM4, LST1, SPON2, MFAP2, KLRK1, EPHB2, TECR, FBLN2, ENPP2, REX1BD, RAPSN, BANK1, PAK1, TMC5, KDM5D, IDO1, GMPR, SLC7A8, CTBP2, NTS, BIN1, KCNK1, TFF1, POLR2L, GZMB,
RTN1, TOX3, PLAAT4, S100A6, MYO1D, DKFZP586I1420, TSPAN1, RUNX3, HMG20B, WDTC1, SEMA3B, FEZ1, INSM1, CCL19, SST, ADH1B, JUND, FASN, PACSIN2, PPM1H, AMDHD2, SUV39H1, NDUFA7, DNAJC12, PCYT2,
UQCRQ, GAL, MT1E, CCP110, CCNF, PTGDS, CYFIP2, NVL, LCN2, POLR2I, NDUFA3, DPEP1, LDOC1, PCK1, ZG16, LTB, MSMO1, LGR5, SELENOP, CHN2, ZBTB18, PAM16, CDC20, DNAJA3, CAPG,
FBN2, ATP2A3, CTNND1, ACSF2, ACAT2, PSMB10, COLEC12, HACL2, MICU2, GPX4, GNLY, DCXR, HCFC1R1, BZW2, DAXX, MUC5B, BABAM1, ATP5ME, CEACAM7, GALNT11, FSTL1, CACNA2D2, TUBA4A, QPRT, TCEAL9,
CDK5R1, ALDH2, PTP4A2, MFAP4, NEFH, ZDHHC11, TTC39A, KIAA0930, RNASE6, CD1C, GDF15, GCG, MYBL1, PDGFRL, SPCS3, PLA2G2A, LYZ, SEMA4D, SELENBP1, DVL1, SLC25A1, RPS6KA1, BAG1, TRPA1, GPC4,
GREB1, TRIP10, GCAT, IL2RB, STUB1, PAPSS2, SLC4A4, PNKP, NUP107, FAM53B, YEATS4, ATP5F1D, SERPINI1, SCAND1, GZMK, SCG5, MPST, CD48, VARS1, NHS, SMYD3, BCL7C, QPCT, GREM1

Set: PAK3
p21 protein (Cdc42/Rac)-activated kinase 3. PAK proteins are critical effectors that link Rho GTPases to cytoskeleton reorganization and nuclear signaling. PAK proteins, a family of serine/threonine p21-activating kinases, serve as targets for the small GTP binding proteins Cdc42 and RAC and have been implicated in a wide range of biological activities. The protein encoded by this gene forms an activated complex with GTP-bound RAS-like (P21), CDC2 and RAC1 proteins which then catalyzes a variety of targets. This protein may be necessary for dendritic development and for the rapid cytoskeletal reorganization in dendritic spines associated with synaptic plasticity. Defects in this gene are the cause of non-syndromic mental retardation X-linked type 30 (MRX30), also called X-linked mental retardation type 47 (MRX47). Alternatively spliced transcript variants encoding different isoforms have been identified. [provided by RefSeq, Jul 2008] (NCBI Entrez Gene Database, 5063)
Link: https://ncbi.nlm.nih.gov/gene/5063
